Organism: Homo sapiens
Source: Enrichr library LINCS L1000 Chem Pert
Set type: genes differentially expressed after treatment with a drug or compound
Resource: https://clue.io/

Up-regulated or higher (148):
- ABCC3 (ATP binding cassette subfamily C member 3)
- ABHD2 (abhydrolase domain containing 2, acylglycerol lipase)
- ABHD4 (abhydrolase domain containing 4, N-acyl phospholipase B)
- ACSL5 (acyl-CoA synthetase long chain family member 5)
- AGTR1 (angiotensin II receptor type 1)
- AKR1B10 (aldo-keto reductase family 1 member B10)
- ALDH1A1 (aldehyde dehydrogenase 1 family member A1)
- ALDH3A1 (aldehyde dehydrogenase 3 family member A1)
- ALDH3B1 (aldehyde dehydrogenase 3 family member B1)
- ALDOB (aldolase, fructose-bisphosphate B)
- APOA1 (apolipoprotein A1)
- APOE (apolipoprotein E)
- APOLD1 (apolipoprotein L domain containing 1)
- ASAH1 (N-acylsphingosine amidohydrolase 1)
- ASNS (asparagine synthetase (glutamine-hydrolyzing))
- ATF4 (activating transcription factor 4)
- ATP1A1 (ATPase Na+/K+ transporting subunit alpha 1)
- BDH1 (3-hydroxybutyrate dehydrogenase 1)
- BTG1 (BTG anti-proliferation factor 1)
- C1RL (complement C1r subcomponent like)
- CEACAM5 (CEA cell adhesion molecule 5)
- CEACAM6 (CEA cell adhesion molecule 6)
- CHGB (chromogranin B)
- CHRDL1 (chordin like 1)
- CLGN (calmegin)
- CST1 (cystatin SN)
- CST3 (cystatin C)
- CST4 (cystatin S)
- CTH (cystathionine gamma-lyase)
- CTSB (cathepsin B)
- CTSD (cathepsin D)
- CXCL5 (C-X-C motif chemokine ligand 5)
- CYP1A1 (cytochrome P450 family 1 subfamily A member 1)
- CYP2E1 (cytochrome P450 family 2 subfamily E member 1)
- DDIT4 (DNA damage inducible transcript 4)
- DEPP1 (DEPP autophagy regulator 1)
- DNAJC12 (DnaJ heat shock protein family (Hsp40) member C12)
- DPP4 (dipeptidyl peptidase 4)
- DST (dystonin)
- DUSP10 (dual specificity phosphatase 10)
- DUSP5 (dual specificity phosphatase 5)
- DUSP6 (dual specificity phosphatase 6)
- EPS8 (EGFR pathway substrate 8, signaling adaptor)
- ERAP1 (endoplasmic reticulum aminopeptidase 1)
- ERBB3 (erb-b2 receptor tyrosine kinase 3)
- F5 (coagulation factor V)
- FADS1 (fatty acid desaturase 1)
- FAM50A (family with sequence similarity 50 member A)
- FGB (fibrinogen beta chain)
- FGG (fibrinogen gamma chain)
- FMO5 (flavin containing dimethylaniline monoxygenase 5)
- FOLR1 (folate receptor alpha)
- FOXO4 (forkhead box O4)
- FUT6 (fucosyltransferase 6)
- GABARAPL1 (GABA type A receptor associated protein like 1)
- GCLC (glutamate-cysteine ligase catalytic subunit)
- GCNT3 (glucosaminyl (N-acetyl) transferase 3, mucin type)
- GLRX (glutaredoxin)
- GLUD1 (glutamate dehydrogenase 1)
- GPC4 (glypican 4)
- GPX2 (glutathione peroxidase 2)
- GREM1 (gremlin 1, DAN family BMP antagonist)
- GSDME (gasdermin E)
- H1-0 (H1.0 linker histone)
- HERPUD1 (homocysteine inducible ER protein with ubiquitin like domain 1)
- IGFBP1 (insulin like growth factor binding protein 1)
- IL6ST (interleukin 6 cytokine family signal transducer)
- INPP1 (inositol polyphosphate-1-phosphatase)
- IRS2 (insulin receptor substrate 2)
- ITGB2 (integrin subunit beta 2)
- LCN2 (lipocalin 2)
- LDLR (low density lipoprotein receptor)
- LPP (LIM domain containing preferred translocation partner in lipoma)
- LRP10 (LDL receptor related protein 10)
- LRRFIP1 (LRR binding FLII interacting protein 1)
- LTBP3 (latent transforming growth factor beta binding protein 3)
- MAFF (MAF bZIP transcription factor F)
- MAP1B (microtubule associated protein 1B)
- MMP7 (matrix metallopeptidase 7)
- MT1M (metallothionein 1M)
- MTHFD2 (methylenetetrahydrofolate dehydrogenase (NADP+ dependent) 2, methenyltetrahydrofolate cyclohydrolase)
- MTUS1 (microtubule associated scaffold protein 1)
- MUC13 (mucin 13, cell surface associated)
- MVP (major vault protein)
- MXI1 (MAX interactor 1, dimerization protein)
- MYO6 (myosin VI)
- NR4A2 (nuclear receptor subfamily 4 group A member 2)
- NT5E (5'-nucleotidase ecto)
- NTS (neurotensin)
- NUPR1 (nuclear protein 1, transcriptional regulator)
- PCGF2 (polycomb group ring finger 2)
- PCK2 (phosphoenolpyruvate carboxykinase 2, mitochondrial)
- PDZK1IP1 (PDZK1 interacting protein 1)
- PELI2 (pellino E3 ubiquitin protein ligase family member 2)
- PER1 (period circadian regulator 1)
- PHGDH (phosphoglycerate dehydrogenase)
- PLA1A (phospholipase A1 member A)
- PLAAT3 (phospholipase A and acyltransferase 3)
- PLAC8 (placenta associated 8)
- PRKCA (protein kinase C alpha)
- PSAT1 (phosphoserine aminotransferase 1)
- R3HDM2 (R3H domain containing 2)
- RAP1GAP (RAP1 GTPase activating protein)
- RARRES1 (retinoic acid receptor responder 1)
- RBKS (ribokinase)
- RCN1 (reticulocalbin 1)
- REG1A (regenerating family member 1 alpha)
- RGS1 (regulator of G protein signaling 1)
- SERPINA5 (serpin family A member 5)
- SERPINB9 (serpin family B member 9)
- SHMT2 (serine hydroxymethyltransferase 2)
- SLC1A1 (solute carrier family 1 member 1)
- SLC39A14 (solute carrier family 39 member 14)
- SLC67A1 (solute carrier family 67 member 1)
- SLC7A1 (solute carrier family 7 member 1)
- SLC7A11 (solute carrier family 7 member 11)
- SOX9 (SRY-box transcription factor 9)
- SPATA20 (spermatogenesis associated 20)
- SPON2 (spondin 2)
- SQSTM1 (sequestosome 1)
- SRC (SRC proto-oncogene, non-receptor tyrosine kinase)
- SULT1A1 (sulfotransferase family 1A member 1)
- TBC1D4 (TBC1 domain family member 4)
- TBC1D8 (TBC1 domain family member 8)
- TCIM (transcriptional and immune response regulator)
- TFPI (tissue factor pathway inhibitor)
- TGM2 (transglutaminase 2)
- TM4SF1 (transmembrane 4 L six family member 1)
- TM4SF20 (transmembrane 4 L six family member 20)
- TM4SF4 (transmembrane 4 L six family member 4)
- TMC5 (transmembrane channel like 5)
- TMPRSS2 (transmembrane serine protease 2)
- TMPRSS3 (transmembrane serine protease 3)
- TNFRSF10B (TNF receptor superfamily member 10b)
- TNFRSF21 (TNF receptor superfamily member 21)
- TOX3 (TOX high mobility group box family member 3)
- TPP1 (tripeptidyl peptidase 1)
- TRIM8 (tripartite motif containing 8)
- TSC22D3 (TSC22 domain family member 3)
- TSPAN8 (tetraspanin 8)
- TWF2 (twinfilin actin binding protein 2)
- TXNRD1 (thioredoxin reductase 1)
- UGT2B28 (UDP glucuronosyltransferase family 2 member B28)
- VNN1 (vanin 1)
- WIPI1 (WD repeat domain, phosphoinositide interacting 1)
- WWP1 (WW domain containing E3 ubiquitin protein ligase 1)
- YARS1 (tyrosyl-tRNA synthetase 1)
- ZNF91 (zinc finger protein 91)

Down-regulated or lower (141):
PBK POSTN MAD2L1 SPDL1 PLK1 FABP5 TOP2A STMN1 MCM10 ID3 RAD54B SPC25 SNRNP25 CDCA8 POLE2 TAGLN CDKN3 DKK3 MCAM PTTG1 S100A7 MCM2 CENPU ESPL1 CDCA3
GBP1 KPNA2 DBF4 FEZ1 FEN1 EFEMP1 DHRS2 UBE2C HSPA14 TPSAB1 CSRP2 ME2 MSH6 FOXM1 ASPM MCM3 TUBA4A COL3A1 ASF1B SLN LRRC17 CDCA4 PRC1 BEX1 MPZL2
P3H2 NEK2 GGH TPX2 OIP5 DLGAP5 YKT6 SHCBP1 CKS1B SERPINE2 SPARC TPSB2 CADM1 TUBB3 COL1A2 NUSAP1 TUBB4B CCNB2 KRT14 HMGB2 AURKA PLK4 NDC80 H2AX BUB1
CEP55 CDC20 TENT4A FABP7 KIF15 SKP2 GLIPR1 CCNE1 PEA15 IFIT1 SUV39H1 MCM4 CDK1 KLF10 BIRC5 DLK1 MYBL2 EREG NCAPG2 RRM1 GPM6B CENPF RNASEH2A MELK CTSV
GINS1 TRIP13 CHEK2 IGL PTHLH S100A8 PCLAF ITGAE CCNA2 CENPA MKI67 RRM2 CD24 TTK ODC1 CDC6 HMMR HJURP KIF20A GRWD1 MCM5 PSRC1 GINS2 ZWINT KIF14
LTF MCM7 TACC3 CAV1 VRK1 ELN HAT1 MCM6 EXOSC4 TYRP1 KIF4A GAL DSCC1 KRT5 PIMREG FANCI

Gene set: LJP009 HEPG2 24H-GSK-2334470-10
